Set: Vemurafenib
Species: Homo sapiens
Database: Harmonizome dataset DeepCoverMOA Drug Mechanisms of Action
Link: https://pubchem.ncbi.nlm.nih.gov/compound/42611257
Set type: drug perturbation
Association: gene-small molecule associations by differential expression of gene following small molecule perturbation
Measurement: protein expression by mass spectrometry

High expression (99):
NRP1, UPP1, PLAUR, TRIB3, CHAC1, SERPINE1, DUSP4, NT5E, LAMC2, PLIN2, FOSL1, VGF, TNS4, CORO2B, TMEM200A, PLAU, DUSP6, EGR1, MFAP3L, KLF4, GJB3, SPRY4, LAMA3, AHR, SERPINB8,
ITPRIP, TIMP1, ITGB4, MYO18B, KCNN4, ITGB1, BCAR3, ERRFI1, SLFN5, SESN2, NDRG1, LAMB3, AMOTL1, PYGB, ZFP36L1, DUSP5, NIBAN1, KLK7, ITGA3, NR4A1, KLK6, TNFRSF6B, ARHGEF2, IFRD1, FAM110C,
MICAL2, S100A16, NAV2, ANTXR2, MYH13, PXN, MT2A, ITGA2, TINAGL1, ZXDB, THSD4, SERPINE2, SNTB1, CDCP1, SESN1, JUNB, SATB2, CTSL, FERMT1, NAV3, RREB1, FUT8, ULBP1, C6orf141, SMTN,
CNTNAP3, RBCK1, KIAA1191, NR4A2, SERPINI1, HS3ST1, GAS6, SLC20A1, ITGA6, JAG1, DKK1, PITPNC1, ONECUT2, PRNP, STEAP1, NTSR1, APOB, SH3KBP1, SMURF2, SEC11C, SMURF1, SYNE3, PLEK2, ABHD5

Low expression (99):
- CYP1A1 (cytochrome P450 family 1 subfamily A member 1)
- HMGCR (3-hydroxy-3-methylglutaryl-CoA reductase)
- FDFT1 (farnesyl-diphosphate farnesyltransferase 1)
- STARD4 (StAR related lipid transfer domain containing 4)
- SCAND3 (SCAN domain containing 3)
- ZNF91 (zinc finger protein 91)
- KMT2B (lysine methyltransferase 2B)
- SEMA6B (semaphorin 6B)
- ADGRF1 (adhesion G protein-coupled receptor F1)
- RNF111 (ring finger protein 111)
- SQLE (squalene epoxidase)
- CDON (cell adhesion associated, oncogene regulated)
- BDNF (brain derived neurotrophic factor)
- BHMT (betaine--homocysteine S-methyltransferase)
- RND3 (Rho family GTPase 3)
- SREBF2 (sterol regulatory element binding transcription factor 2)
- IFI30 (IFI30 lysosomal thiol reductase)
- ZNF628 (zinc finger protein 628)
- GRAMD1A (GRAM domain containing 1A)
- TRIM29 (tripartite motif containing 29)
- MYH16 (myosin heavy chain 16)
- EPN3 (epsin 3)
- TMEM131L (transmembrane 131 like)
- GREB1 (growth regulating estrogen receptor binding 1)
- ZFP30 (ZFP30 zinc finger protein)
- JPT1 (Jupiter microtubule associated homolog 1)
- CCDC85B (coiled-coil domain containing 85B)
- CLIC3 (CLIC family member 3)
- ELF3 (E74 like ETS transcription factor 3)
- MSMO1 (methylsterol monooxygenase 1)
- E2F2 (E2F transcription factor 2)
- AOC1 (amine oxidase copper containing 1)
- TGFBR3 (transforming growth factor beta receptor 3)
- FADS1 (fatty acid desaturase 1)
- ALDH3B1 (aldehyde dehydrogenase 3 family member B1)
- KLF2 (KLF transcription factor 2)
- ATF6B (activating transcription factor 6 beta)
- FGFBP1 (fibroblast growth factor binding protein 1)
- SLC6A6 (solute carrier family 6 member 6)
- SYTL2 (synaptotagmin like 2)
- SLC4A11 (solute carrier family 4 member 11)
- GNAI1 (G protein subunit alpha i1)
- TMX2 (thioredoxin related transmembrane protein 2)
- IDI1 (isopentenyl-diphosphate delta isomerase 1)
- RILPL2 (Rab interacting lysosomal protein like 2)
- SDC1 (syndecan 1)
- RGN (regucalcin)
- ABCA3 (ATP binding cassette subfamily A member 3)
- SORT1 (sortilin 1)
- APOL2 (apolipoprotein L2)
- FUNDC1 (FUN14 domain containing 1)
- CDK6 (cyclin dependent kinase 6)
- RUFY3 (RUN and FYVE domain containing 3)
- PALM3 (paralemmin 3)
- NPHP3 (nephrocystin 3)
- GKAP1 (G kinase anchoring protein 1)
- REEP1 (receptor accessory protein 1)
- SCNN1A (sodium channel epithelial 1 subunit alpha)
- NOTCH3 (notch receptor 3)
- PITX2 (paired like homeodomain 2)
- GPC1 (glypican 1)
- SAYSD1 (SAYSVFN motif domain containing 1)
- ABCC9 (ATP binding cassette subfamily C member 9)
- DHRS3 (dehydrogenase/reductase 3)
- LRFN3 (leucine rich repeat and fibronectin type III domain containing 3)
- SULF2 (sulfatase 2)
- SCD (stearoyl-CoA desaturase)
- PRR36 (proline rich 36)
- ALDH1A3 (aldehyde dehydrogenase 1 family member A3)
- ALDH1A2 (aldehyde dehydrogenase 1 family member A2)
- KITLG (KIT ligand)
- ABHD17C (abhydrolase domain containing 17C, depalmitoylase)
- PCSK9 (proprotein convertase subtilisin/kexin type 9)
- PEG10 (paternally expressed 10)
- CA8 (carbonic anhydrase 8 (inactive))
- AXIN2 (axin 2)
- GALNT5 (polypeptide N-acetylgalactosaminyltransferase 5)
- LZTS1 (leucine zipper tumor suppressor 1)
- MYL9 (myosin light chain 9)
- HMGCS1 (3-hydroxy-3-methylglutaryl-CoA synthase 1)
- NGFR (nerve growth factor receptor)
- IFIT1 (interferon induced protein with tetratricopeptide repeats 1)
- ANTXR1 (ANTXR cell adhesion molecule 1)
- COBL (cordon-bleu WH2 repeat protein)
- SRCIN1 (SRC kinase signaling inhibitor 1)
- WLS (Wnt ligand secretion mediator)
- ADAMTS7 (ADAM metallopeptidase with thrombospondin type 1 motif 7)
- SGCB (sarcoglycan beta)
- TNS3 (tensin 3)
- FYN (FYN proto-oncogene, Src family tyrosine kinase)
- SDC4 (syndecan 4)
- ZSWIM6 (zinc finger SWIM-type containing 6)
- CACNA2D2 (calcium voltage-gated channel auxiliary subunit alpha2delta 2)
- ABAT (4-aminobutyrate aminotransferase)
- CLTCL1 (clathrin heavy chain like 1)
- SLC35A4 (solute carrier family 35 member A4)
- FAM124A (family with sequence similarity 124 member A)
- AGFG2 (ArfGAP with FG repeats 2)
- PDP1 (pyruvate dehydrogenase phosphatase catalytic subunit 1)
